# Cell-essential genes in JHU-022

Organism: Homo sapiens
Source: BioGRID ORCS
Library: Human CRISPR Library v.1.1 (CRISPRn, knockout, Cas9)
Format: Pool, negative selection
Genes scored: 17995
Analysis: BAGEL
Hit criterion: Score.1 (Bayes Factor) > 0.0
Study: Behan FM (2019), PMID 30971826

Genes with a Scaled Bayesian Factor (BF) greater than 0 were identified as fitness genes (hits) for this cell line in this CRISPR screen. The modified BAGEL analysis computed gene-level BFs by the sgRNAs by averaging them instead of summing them. A 5% FDR threshold was used.

Hits (1369):
ANAPC10, RPL32, POLR2D, IARS1, PPWD1, EEF2, HMGCS1, KRTAP5-10, PSMD11, PSMA2, NSF, CDK1, WDR33, NXT1, EIF3F, NCBP2, DBR1, RPAP1, GTPBP4, CDC7, INTS11, AURKB, RPL7A, RSL24D1, RACK1,
MED4, POLR2H, GSPT1, RHEB, NOP56, CTCF, HINFP, GPN2, GINS1, FAU, FAM86B1, ERH, EIF4A3, EIF1AX, EEF1A1, DTL, DHDDS, CSE1L, CRNKL1, CLP1, CDC37, CDC27, CDC16, CCND1, BCL2L2-PABPN1,
BANF1, ABCE1, WDR1, VCP, UBL5, UBE2I, POLR1F, TRAPPC3, TOP2A, THOC2, SRP54, SRP19, SNRPG, SNRPF, SNRPE, SNRPD3, SNRPD1, SNRPA1, SMU1, SF3B5, SF3B3, SF3B6, SF1, SARS1, RUVBL2,
RRM1, RPS8, RPS7, RPS3, RPS29, RPS28, RPS23, RPS21, RPS20, RPS19, RPS18, RPS15A, RPS15, RPS14, RPS12, RPL5, RPL37A, RPL34, RPL31, RPL30, RPL3, RPL26, RPL18A, RPL15, RPA3,
RPA2, RPA1, RGPD6, RCC1, RBX1, RAN, PUF60, PSMB3, PSMA6, PSMA5, PSMA3, PRPF38A, PRPF19, PRELID1, POLR2K, POLR2G, POLR2C, POLR2B, POLR2A, POLD1, PHB2, PHB1, PFDN6, PCNA, NUTF2,
NPIPA5, SNU13, NEDD8, NARS1, MED6, MAT2A, MAD2L1, LSM5, LSM3, LSM2, LCE1E, KIN, KIF11, ISCU, IMP3, HSPA9, H2BC7, MFAP1, TRAPPC8, EIF3D, CIAO3, U2AF1, TSR2, UXT, NOP58,
PLK1, FBXO5, DHX9, SPC25, CTDP1, ABCB7, RPL8, PAFAH1B1, COPB1, PSMB6, MIS12, LONP1, USP39, PMPCB, POLR2F, PRPF31, RPS11, DARS1, XRCC6, POLR3F, EIF4E, SRSF3, TBC1D3F, RPL21, LYRM4,
RPL17, RPS16, LTO1, UBA52, NAA50, RPL12, POLR3B, SPC24, PSMC3, ESPL1, CCNA2, SACM1L, PRELID3B, NUBP1, CFAP298, PSMB4, PGD, EIF3A, POLA2, RPL11, UPF2, SUPT6H, RPL23, UBE2M, NSA2,
ARCN1, UTP6, RBMX, ANKLE2, CCT3, SRSF2, PPIL2, WDR75, BIRC5, CACTIN, LRR1, CPSF3, QARS1, RPL36, RBM17, ZPR1, NUF2, IGBP1, RAD51, RTF2, ERCC3, RPL6, CDK9, TONSL, SRSF1,
GPN1, PSMD6, WDR43, SF3A3, LSM7, UBR4, RPL13, NUP85, SF3B4, H2BC3, FARSB, PRPF8, PMF1, EIF2B2, SNRNP35, BUB3, NSL1, VARS1, LSM4, HNRNPL, DYNC1I2, MAGOH, SNRNP27, PRIM1, SBDS,
CKAP5, SMC4, CCT6A, NAPA, SNRNP200, RACGAP1, MED31, NCBP1, COPB2, VPS28, NAA38, CENPM, SART3, MASTL, VIRMA, PRPF18, CHEK1, CFL1, CCT8, KCMF1, GTF2E1, RBM14, XAB2, SEC13, ECD,
GINS2, PSMB1, POLR3A, TRAPPC1, ARIH1, RPS13, TCP1, TANGO6, AQR, TSLIG1, PSMA1, SNRPB, EPRS1, MCM3AP, RPL19, ELL, RPL27A, POP5, NUP133, SNUPN, CENPN, EFTUD2, TIMM13, UTP4, COPZ1,
WEE1, CHMP2A, RPP38, CENPW, MAK16, BRF2, NAA15, PPAN, RCL1, POP1, AARS1, PSMB2, KAT8, RPL10A, GINS4, KRR1, DDB1, HSPE1, ACTR10, ACTL6A, RPS24, SDE2, NIP7, PSMD3, RRN3,
HEATR1, RABGGTB, KIF23, HNRNPH1, PPP1R8, POLR2E, GTF2B, DDX47, SNRNP25, AFG3L2, SKP1, TTC27, DONSON, DDX56, DNM2, PSMC2, SLU7, NAT10, CNOT3, RARS1, HNRNPK, RBBP4, TRMT112, OGT, RFC5,
EIF2B3, MRPL45, RPSA, LARS1, GRB2, PDCD11, NUP160, PSMD12, DYNLRB1, RPL23A, HDAC3, LAS1L, CENPK, ORC6, GTF2E2, RPS5, NRBP1, IMP4, DUT, POLR1B, MCM10, ATP5F1A, CARS1, PSMC6, YARS1,
ALDOA, SUPT5H, NUP88, TICRR, RPL38, SUPT16H, PCID2, WDR70, KPNB1, MTREX, NOL10, ZNF705D, EIF2B4, CDC45, EIF3I, USPL1, NUP93, PKMYT1, PSMB5, SRSF7, TUT1, WDR77, PPP1R11, SAE1, GEMIN6,
NUP107, RPP21, NIFK, TRNT1, SPOUT1, TIMM23, DDX21, BIRC6, RPP14, RSL1D1, PSMA7, COPA, ILF3, H2AC14, TARS1, RRP12, DNMT1, MED20, KARS1, TBL3, TXNL4B, ADAR, NUP155, TRAPPC11, RNF113A,
SNW1, RPLP2, HAUS6, ANAPC2, DDX41, EXOSC6, SMC6, UBA6, SUPV3L1, EIF2B5, MYH9, SMC1A, STEEP1, DTYMK, EIF2S3, DHX8, PLRG1, UBE2N, CDC23, CCNK, YKT6, RFC4, DNAJC8, URI1, CDC123,
CCT2, ZNF407, COPS5, H3C13, SAP30BP, EIF3B, METTL14, MED11, FARSA, POLR2I, MRPS21, SNRPD2, PSMB7, TXNL4A, NKAP, PLK4, U2AF2, BCAS2, PHAX, H2BC9, RRM2, NUDT21, SOD1, SF3A2, MZT1,
MARS1, DDX20, YJU2, TUBA1B, UBA2, UROD, DKC1, PWP2, EXOSC9, PRAMEF6, RFC3, SNRPB2, RPL14, RPS9, RPL18, DDX10, GEMIN5, WDR3, PSMD13, PRPF4, RANGAP1, TNPO3, DHX37, TTK, PSMD14,
NAA20, TSG101, PFDN2, INTS9, PMF1-BGLAP, NRF1, NSMCE2, NUP98, SPDL1, GBF1, ZBTB11, SEM1, CHAF1B, UTP15, DHX15, TOPBP1, ATP5PB, RRP9, SEH1L, THOC7, PPP1R12A, RPLP1, TRIAP1, COX17, INTS2,
UFD1, HSPA8, RPS27A, ANAPC1, H2BC15, PHF5A, DAD1, ELAC2, LIN52, NEDD1, DDX6, LUC7L3, PDCD7, PPP1CB, BET1, ESF1, OPA1, UTP20, SRPRA, MCM6, POLE2, PPP2R1A, EIF3M, FDPS, NOP14,
CAB39, RAD1, HAUS1, MEPCE, CMPK1, INO80, H2BC4, ALG11, BYSL, UTP25, SSX4, ERVW-1, CENPE, FCF1, RFC2, POLR2L, H2AC17, ZCCHC9, NPAT, RBBP8, PSMD4, DYNC1H1, PPAN-P2RY11, DDX54, INTS4,
MCM7, TUBB, PPIA, RPL4, THOC3, FDX2, EIF2S1, HCFC1, RBM22, SF3A1, MED22, RPL13A, NDUFC2-KCTD14, KANSL2, CDC5L, POLR1C, SMC5, ALG1L1P, POTEI, RAD17, RPF2, LSM6, CDT1, PRC1, NOL6,
MED28, CHAF1A, PLGLB2, BUD13, MTOR, POLR3K, WDR82, EIF3CL, IPO7, PRPF38B, HAUS3, NDC80, CHCHD4, NVL, SMNDC1, SS18L2, PMPCA, GEMIN8, UBA1, PAM16, ETF1, DDX18, NUDT4, CTR9, POLR3C,
DDOST, ELOC, DSN1, DHX16, CCT7, SDAD1, EIF4G2, FBXO42, RPP30, LCE2A, CDC6, POLA1, CHMP6, MYC, MCM2, EXOSC3, CIAO2B, RINT1, RNGTT, BUD23, RPL35, 729574, RNMT, BMS1, RPP25L,
SEC61G, KNL1, SNAPC4, RPAP2, PREB, MARS2, NPLOC4, AAMP, ZNHIT2, ATP5MG, CENATAC, ABT1, POLD2, RBBP5, PDRG1, KIF18A, RPL7L1, SYMPK, ATP2A2, EFL1, SPCS3, MDN1, SAP18, EIF3G, RPL24,
TIMELESS, RPTOR, CCT4, WARS1, MPHOSPH10, SMC3, NOP16, CENPC, SLC25A3, XRCC5, GNL3L, RRP1, TSR1, ANAPC5, RBMXL1, NUP205, RGPD1, ANAPC4, THOC1, ISY1, ATRIP, COPE, KRTAP4-11, SCAP, POLR2M,
TUBGCP3, SDHC, PSMD1, CENPA, PRPF40A, ATP1A1, EXOSC2, GPKOW, RMP64, CDK11A, CENPI, MCM5, UPF1, COPS2, WBP11, DNM1L, RPS2, UBTF, SNRNP70, DNAJA3, TUBG1, CDC20, TMA7, PRPF3, GARS1,
BUD31, GTF2A2, EIF2B1, PNPT1, WDR12, KRTAP5-11, INTS7, POLE, RPLP0, UTP11, YAP1, PTPN11, RIOK2, DEFB4A, PSMA4, IK, TUBA1C, RPS6, KRTAP5-6, SRBD1, PPP4C, CPSF2, GMNN, HYPK, SFPQ,
MED14, DDX49, ARL2, RRP7A, MED21, CSNK1A1, NUS1, VDAC1, TAF1, GEMIN7, HMGA1, SYF2, NOC4L, POP7, GTF2H2, ELOB, MCM4, CRCP, HAUS5, OIP5, BRF1, GEMIN4, LCE1A, IFITM3, DNAJC17,
EXOSC7, DNAAF10, YAE1, HJURP, DENR, BUB1B, RBBP6, SRP68, SSU72, CUL2, GUK1, SUMO2, ZBTB35, UBE2L3, RAE1, PPP1R7, FSAF1, CCDC59, ARGLU1, STX18, GFPT1, AKIRIN2, LAMTOR3, ZNF486, SCFD1,
MRPL39, EIF5, ILF2, WDR36, RPL27, COPG1, PNN, TFIP11, NLE1, DNAJC19, DHX38, PSMC4, PISD, GRPEL1, MTBP, CSNK2B, KANSL3, WTAP, TUBGCP4, ATP5F1D, PARL, KRTAP9-4, SBNO1, TOP1, USP37,
SF3B2, PPA1, GNL3, ELP3, NUP62, TUBGCP2, IPO13, TAF6, CDC73, IDI1, CRLS1, ACTB, MCRS1, MRPL4, HAUS4, COPS6, INTS12, RRS1, DCTN3, TRAPPC5, POLR1A, MRPL34, RPL7, RRAGA, NAA10,
OLA1, VCY, CWC22, RFC1, TRAPPC2, CCT5, CDK7, NAA25, NUP54, PNO1, CTNNBL1, RPS25, THOC5, EIF3C, INTS8, TRRAP, EIF2S2, ORC1, WNK1, PSMD2, POP4, EFR3A, GGTLC2, NIT2, ALYREF,
NFYC, SNAPC3, SNAPC1, HAUS7, TIMM17A, PTTG1, CHERP, LTV1, FECH, PSMG2, U2SURP, NUDC, TP63, MTPAP, POMP, RIOK1, FNTA, STRAP, SMG6, GGPS1, LCE1F, WDR46, DDX52, MCM3, DDX46,
PDSS1, EXOSC4, TBL1XR1, AIFM1, RBM25, MLST8, CLNS1A, SRP72, UTP18, GOLGA6A, TOMM40, ENY2, ZWINT, RAC1, SSRP1, CINP, DHFR2, SGO1, GABPA, PTCD3, UBB, SRFBP1, NDUFS2, HSCB, MRPS11,
SOD2, SIN3A, BOP1, ESS2, CFAP20, CLSPN, MT1E, MYBBP1A, DAP3, ELP2, RNPC3, RNF4, PPP1R2, NDUFB10, VPS25, ZNG1C, COPS4, NACA, LAMTOR4, MRPL20, DDX23, PAXBP1, EIF1, NDC1, PSMC1,
TPR, GTF2H3, RPP40, WDR5, YME1L1, INCENP, EIF3J, CCNH, CAPZB, TGS1, RAD9B, ATP5PF, CSTF3, FAM133B, INTS3, PGAM1, USP17L5, NFYB, NCAPG, UTP14A, RPAP3, SRRM1, FAM32A, ATXN10, MAGED4,
SMC2, CLTC, POLR1H, TTC1, NOL7, PELP1, ZC3H13, CYFIP1, UBAP1, RPS4X, ARHGEF7, H2AC6, HMGCR, TERF1, POLRMT, ZNG1A, RBM19, COPS8, ARPP19, YWHAZ, MCPH1, RSPH9, ERCC2, GINS3, FIS1,
NRDE2, NDUFB3, TXN, TBCA, SETD1A, IMPDH2, HNRNPC, MRPL42, NSMCE4A, SKIC8, ZNF335, RPN1, GTF3C2, MFN2, NBAS, LIN9, SKA1, DDX59, HNRNPU, TOP3A, RBM8A, UBE2V1, TOMM22, NUP214, FIP1L1,
NOL9, MED29, MRPL23, NDUFAB1, ECT2, RBMX2, DPH3, SARS2, H2BC13, POLR3E, PDCL2, MRPS31, ATP5PD, FAM25A, F8A3, ANGPTL5, TRMT5, SRP9, MRPS18C, EXOSC5, SRRT, MIS18A, ATP5F1C, MRPS27, MRPL58,
ZBTB17, CPSF1, MRPL24, NT5C3A, RABGGTA, RRP36, CLPX, EIF4E2, NDUFA6, DDX39B, NOL8, CDK6, RBM39, MED27, ZC3H8, ZNF431, DCTN4, IDH3A, HAUS8, HUWE1, HARS1, RPL36A, PTP4A1, RMP24, NRBF2,
GTF3C1, CUL3, C9orf78, MRPL17, MED7, BNIP1, ATP5PO, TRIM49D1, MRPL30, MRPL55, MAP1LC3B, FEN1, RAMAC, RPAIN, PRPF6, NUP43, NOC2L, CDK2, ZNF273, SAMM50, CHMP7, PAK1IP1, COX20, PABPN1, KRTAP5-1,
H3-4, IARS2, KRTAP5-3, TRIM48, LCE2C, C12orf75, UQCR10, DHX36, MRPS33, KLF5, TPX2, SLBP, MRPS10, RPL22, UBA3, RPS10, RHOQ, ORC5, TRAIP, RRP15, HUS1, MPHOSPH8, RGPD2, CDCA8, MRPL41,
DDX55, NDUFB9, ARHGEF2, GTF2F1, FXN, PFN1, H2BC12, ZNF236, PPP1R15B, HSPA5, DMAP1, AURKA, H2BC17, LCE2D, ZNF143, PGAM4, ETFRF1, NGDN, MRGBP, SLC35B1, DUXA, XAGE3, SLC9B1, EIF5B, KRTAP4-2,
COQ4, TUFM, BTF3L4, NOL12, SFSWAP, PHGR1, MRPS35, MRPS34, MAX, GTF2H2C, H3C14, CLCC1, CSTF1, MRPL28, BRD7, MMS22L, ORC4, CRKL, SMG7, NDUFAF4, NMD3, SMG5, KANSL1, CIAPIN1, TOE1,
SSBP1, TFB2M, GPS1, MRPL10, WBP1, RAD21, RPF1, URB1, NOM1, MBTPS2, GINM1, PAK2, GGTLC1, CHMP4B, NDUFAF5, RAD9A, DROSHA, PSMG4, NKAPD1, DHFR, PDS5A, CNGA1, UBE2NL, RRAGC, AATF,
TRMT11, GTF2H1, TIPIN, RBM10, UQCRC1, H2BC8, NFS1, GLIPR1, TMA16, NHP2, INTS10, ELP5, SVBP, SCD, TARDBP, MRPL27, POTEG, SLC39A7, DNAJA1, MIX23, BMI1, ALG5, NOP10, CCDC12, PES1,
H2BC11, SSB, ACTR2, EXTL3, BARD1, GPN3, RAB11FIP2, LRPPRC, HEPN1, ICE1, ANAPC11, THG1L, KRTAP4-7, DCTN5, BOLA3, RUVBL1, PPIL4, NSMCE3, MED9, FAR2, HYOU1, HIKESHI, PCBP2, TFAM, KIF4A,
RNPS1, DDX3X, NAE1, USP7, SRSF11, BCCIP, PKM, CCIN, TFDP1, MTAP, HMGB3, CYCS, CEP192, MRPS26, RTEL1, AK6, KRT86, NDUFS8, NKAIN2, CROCC, ATP5MGL, RGS13, HSBP1, ARF4, LAMTOR5,
MED10, ELOF1, ZRANB2, COX6B1, RAP1B, COPS3, MRPS12, MTRF1L, PDPK1, DSEL, HSF2, NDUFS5, MRPL37, NFE2L2, EIF3E, RNF168, PAPOLA, NUP35, BRIX1, MRPL36, POLD3, NCAPH, ZBTB41, CELSR2, KIF22,
CMC1, ADAM21, POTEJ, MMP27, AP1S2, NUBP2, NDUFB6, EGR2, TIMM9, PPCS, YPEL5, MOB4, UQCRC2, PRMT1, PSMD8, ASNSD1, BAMBI, PEX1, SRCAP, GTF2A1, SSX5, FASTKD5, CSK, GOSR2, ATP5F1B,
PLAC1, MRPL54, THAP1, TMEM183A, EIF3L, MED30, HSP90B1, CPSF6, PAF1, GOLT1B, PGGT1B, C2orf76, RPL37, RPL28, BANP, OTOP1, SNRNP40, NDUFC2, LETMD1, MRPS25, SON, RARS2, NDUFB1, PRRC2A, AGAP6,
SLC4A7, ISG20L2, ZNF492, ARPC1A, TUBGCP6, ZNF207, SEC63, MRPL19, SSX2, NDUFC1, MED1, FAM91A1, LCE2B, HIGD1A, MSANTD4, GAR1, RABL3, UBE2W, FKBP1A

Cells: JHU-022 (Head and Neck Squamous Cell Carcinoma Cell Line)
Setup: Timecourse, 14 Days
Phenotype: cell proliferation
